Gene set: TBEP
Species: Homo sapiens
Database: Enrichr library LINCS L1000 Chem Pert Consensus Sigs
Set type: genes differentially expressed after treatment with a drug or compound
Resource: https://maayanlab.cloud/sigcom-lincs/#/Download

Up-regulated or higher (243):
RIMS3, CD58, CCL4, C1QA, LMO2, AKAP12, BEX1, SPCS1, EIF5A, C1QBP, F2RL1, GALNT12, CTSS, ACKR1, IFRD2, CDK8, HPGD, ATP10B, MS4A4A, TSPAN13, TCEAL2, MRPS18A, IGFBP1, FHL1, HLA-DQA1,
NMU, TSPAN5, PRSS3, GLUL, CTPS1, ABL1, GTF2H5, NPRL2, APH1A, EIF4E, MAD2L1, MYH11, PAK1, SNRPG, IKZF1, RAP2A, ODC1, BCHE, CYBA, S100P, CORO1C, ACKR3, CYP3A5, CXCL6, HNRNPH1,
PPIB, CDC42, ZNF652, LMOD1, CCND2, GSTA4, ERH, CXCL11, DNTTIP2, LAMB1, COCH, ETFA, NAMPT, GABRP, AXL, JMJD6, VDAC3, PRAME, SPINK4, CLU, PCP4, DBF4, CTNNB1, ADH5, CTSZ,
GATC, ITM2A, CD69, CD163, AHR, MS4A6A, GZMB, TMEM176B, IFNG, TMEM47, CD53, KRT5, CEACAM6, EFNB2, MMP12, PPP2R5C, PROM1, DEFA6, GNAS, FABP1, KRT19, RRP8, CXCL5, PTGIS, IL33,
AKR1B10, TFF1, ADAMTS1, NDUFB2, TMEM158, ARMCX1, ACTG2, ALDH3A1, HP, PER2, KCNMB1, KCTD14, TMEM176A, EIF1AY, MAOA, PTGER4, PRKAR2B, RAB23, FEZ1, GUCY1B1, CNN1, GNG11, HSD17B6, TESC, MAMLD1,
REG1A, HIGD1A, PSMB3, WSB2, DSE, LYN, AUTS2, DNAAF2, HMGB2, DEFA5, PNMA8A, MXRA7, PEG3, CD200, RARRES1, S100A9, ADA, CD14, NIP7, SPRR3, C1S, ZWILCH, TIPRL, AP1S1, DIMT1,
HMGCS1, EIF4E2, ZDHHC4, S100A8, GPX3, GPNMB, WASF1, NUDT11, KYNU, AREG, SYNM, LGALS4, BAG2, ALDH1A2, LRRN3, OLFM4, STC1, KLHL23, AGR2, SERPINF1, ANG, GNLY, SNRPA1, GAP43, RNF125,
HOPX, PITX1, VSIG4, FSD1, FPR1, NGRN, FABP5, PLEK2, GATA6, GPX2, CDC42SE1, CD38, ENC1, ELK3, NKG7, FERMT2, APOBEC3G, LEFTY1, DMBT1, FCGBP, SORBS1, LGALS1, IQGAP2, MUC2, F2R,
GPN3, VSNL1, STMN4, KDM5D, SNX10, NCAM1, ZNF124, HPRT1, GPR18, GRIA2, C1QB, HS3ST1, AP1S2, ABCB1, SFRP1, S100A14, MEF2C, SRC, EIF3I, DACT1, SHOX2, PRF1, TYROBP, DES, RPS5,
CPE, PRKCB, FBXO5, SLC27A2, ISL1, KPNA2, SELENOW, CFD, CAPZA2, NDRG2, PTTG1, SUZ12, PPP2R3C, SFN, COXFA4, KRT13, HPGDS, SERPINE2

Down-regulated or lower (244):
ABCA2, ABCC4, ACSL1, ACTN4, ADA2, ADAM8, ADGRF5, AHNAK, AHSP, AMPD2, ANXA3, ARHGAP29, ARHGEF10, ASCL1, ASPN, ATF3, AZU1, BAD, BASP1, BCAM, BEX3, BGN, BHLHE41, BICD2, BRD4,
BST2, BTBD3, BTG2, C5AR1, CA2, CADM1, CALCA, CALML5, CAMP, CAPN2, CCL22, CCN2, CD302, CD37, CD55, CD74, CDKN1A, CHD9, CLC, CLEC11A, CLTC, COL18A1, COL3A1, COL9A2, CPA3,
CPM, CPSF1, CPT1A, CRIP2, CSRP1, CST6, CTBP2, CTDSP1, CTSA, CTSG, CXCL14, DAPK1, DDIT4, DDX21, DDX42, DEFA4, DGKZ, DHCR24, DMXL2, DNAJA3, DPP4, DSC1, ECE1, ECI1, EFHC1,
ELANE, ELP1, ESRP2, FABP4, FAM120A, FBN2, FGFR1, FHOD1, FLNA, FPGS, FSTL1, FZD6, GALNT6, GDF15, GNA11, GNAQ, GOLM1, GRAMD2B, GULP1, HBB, HBD, HECA, HERPUD1, HLA-B, HMG20B,
HMOX1, HOXB2, HOXB6, IFI27, IFI44, IFI44L, IGFBP2, IL1R1, IMPA2, INPPL1, IRF7, ISG15, ITGA3, ITPR3, KAZN, KIF13B, KLHL21, KRT1, KRT17, LAMP3, LAPTM4B, LIMCH1, LIMS1, LOX, LRRC15,
LTF, LUM, LYPD1, MAN2A1, MAN2B1, MAPK8IP3, MCOLN1, MGLL, MGRN1, MID1IP1, MME, MMP13, MMP2, MPO, MSLN, MSMB, MT1F, MT1G, MT1H, MT1HL1, MT1X, MT2A, MTUS1, MUC16, MX1,
MX2, MXI1, MYH9, NCOR2, NDE1, NDRG1, NECTIN3, NEFH, NFATC3, NFIC, NID1, NPIPA1, NUMA1, NVL, OS9, P3H1, P4HTM, PACSIN2, PAEP, PBX3, PBXIP1, PCMTD2, PCSK5, PDGFC, PEG10,
PGGHG, PHIP, PIEZO1, PIEZO2, PLSCR3, PRG2, PRKCSH, PRSS21, PTPN3, PTX3, PXDN, RABEP2, RALBP1, RAP1GAP, RARA, RBMS1, REC8, RET, RGCC, RNF44, RRP12, RXRA, SCNN1A, SEC14L1, SELENOP,
SEMA3C, SERINC5, SFTPA2, SFTPB, SFTPC, SH3YL1, SIX1, SLC1A1, SLC22A4, SLC26A2, SLC2A1, SLC4A1, SLC75A1, SMARCC2, SMPDL3A, SORL1, SREBF1, STK10, TACSTD2, TAPBP, TJP2, TLR4, TM9SF3, TMEM135, TMEM164,
TNFRSF25, TNIP1, TNS3, TOB1, TPD52, TPP1, TRIM22, UCP2, ULK1, UXS1, VDR, VPS28, WDR13, WDTC1, WLS, ZIC1, ZMYND8, ZNF395, ZNF512B
